SIK3 knockdown 96h A375
Homo sapiens, Enrichr library L1000 Kinase and GPCR Perturbations

Set type: genes differentially expressed after knockdown, knockout, mutation or overexpression of the named gene
Resource: https://clue.io/

Up-regulated or higher (300):
AAGAB, AAK1, ACBD3, ACTR5, ADCY9, ADGRE2, ADGRG6, AFF3, AGPAT4, AGRP, AKT2, ANAPC2, ANKMY1, AP3B1, ARHGDIA, ARHGEF15, ARHGEF38, ARID3A, ATP4A, B9D2, BAIAP2L2, BAZ2A, BCORL1, BLK, BMP3,
C22orf31, CA8, CAB39L, CACFD1, CACNA1E, CAMK1D, CAMTA2, CARD10, CBY1, CCIN, CCNJL, CD180, CDADC1, CDK5R1, CELF1, CENPB, CEP68, CHD7, CHRNA1, CHRNB2, CHRNG, CHST7, CNNM2, CNOT4, COLEC12,
CRHR2, CRY2, CTAGE1, CUL7, CYTH4, DAGLA, DCAF4, DDB1, DDX42, DHRS12, DLG4, DLGAP4, DNAJC4, DOC2A, DRD4, EBLN2, ECE1, EDEM2, EEF1G, EIF3A, ENGASE, ERCC2, ETV3, FAM124B, FBP2,
FBXL12, FCF1, FGF22, FYCO1, GDF11, GGTLC2, GOLGB1, GON4L, GOSR1, GPR3, GPX5, GREB1, GRIA1, GRIN2A, GTF3C5, GUCA1A, H2BC21, HCG4, HCG9, HDC, HHIPL2, HSPA12A, HSPA4L, HUWE1, HYDIN,
IDH3B, IFNA14, IFNGR2, IGLL1, IQCB1, IQSEC3, IVD, KANK1, KBTBD11, KCNA10, KCNIP2, KCNJ10, KCNQ3, KDM4A, KEAP1, KEL, KLF17P1, KLHDC10, KLHL18, KLHL28, KLHL35, KMT2D, KRT33A, LCOR, LDB1,
LGI2, LHCGR, LHFPL2, LHX3, LIMK2, LINC02249, LMTK2, LOC100131825, LOC79999, LRIG2, LRP1B, LZTS1, LZTS3, MAPK4, MAPK7, MAPK8IP3, MASP2, MAST2, MBNL3, MED9, MEPE, METTL8, MFAP5, MGC2752, MGC2889,
MKLN1, MLST8, MR1, MRNIP, MRPL46, MRPS2, MTF1, MYC, MYH14, MYL4, MYO1B, MYO9B, NBR2, NCOR1, NDUFS7, NEUROG3, NFAT5, NFE2, NFKBIE, NFYA, NKTR, NOC2L, NPDC1, NPRL3, NR5A1,
NYX, OCLM, OPN1SW, OR12D3, OR1E1, OR1F2P, OR7E24, OR7E36P, OXLD1, PA2G4, PACC1, PAX1, PEF1, PGLYRP4, PGS1, PIWIL2, PKLR, PLA2G10, PLSCR2, POLRMT, POU3F3, PPP4R4, PPP6R2, PRR14L, PRRG3,
PTGES2, PTMA, PTMS, PUM1, RAD52, RAD54L2, RAPGEF1, RAPSN, RASGRP2, RBPMS, RCVRN, RGS12, RHOH, RPL21, RPL23A, RPL23AP53, RPL32, RPL37, RPL7, RPL7A, RPL9, RPS14, RPS18, RPS24, RPS4X,
RRAGC, RREB1, RUSC2, RUVBL2, SAG, SARDH, SCAP, SCN8A, SEMA6B, SEMA6D, SERPINA1, SERPINF2, SHH, SIGLEC8, SLC12A4, SLC12A6, SLC25A10, SLC26A1, SLC9A2, SLIT3, SND1, SSTR1, ST14, STAP2, SUGP1,
SUPT5H, TAS2R16, TBKBP1, TBL3, TCEAL4, TCP11, TECPR2, THAP3, THRA, TMCO6, TMEM121, TMEM39B, TMEM8B, TNFRSF8, TNK2, TNNI3K, TOPORS, TRBC2, TREML2, TRHR, TSPYL2, TTLL4, TTLL5, TUT7, UBXN6,
UFSP2, ULK4, USP34, VAV2, VAX2, VPS50, WDTC1, WSCD2, ZC3H7B, ZDHHC17, ZNF137P, ZNF154, ZNF202, ZNF217, ZNF3, ZNF480, ZNF493, ZNF506, ZNF573, ZNF589, ZNF654, ZNF667, ZNF696, ZNF79, ZZEF1

Down-regulated or lower (300):
ACADVL, NR2F1, BCL7B, RAB4B, RUSC1, WAPL, PHTF2, YEATS4, GRK6, ZBTB14, ANK1, NSL1, HMGCS1, TIMCC, STAC, PGRMC1, PNLIP, MAPK1, PITPNA, FAM131A, ETAA1, TPSAB1, GNA11, RAP1A, TUBA4A,
RNH1, MED14, JAK2, ASB7, PPM1D, VPS26C, PRKY, DUS4L, SORD, HELLS, LRRFIP2, BTD, RUNX2, NR1H3, NUP188, ZSWIM1, PDE11A, DNM1, LIPA, MIS12, TBC1D5, PRRX1, DCTN5, NCAPD3, GATAD1,
ZNF467, RABIF, RNF39, TSR2, FLT3LG, CCDC85B, SOX9, DPH5, SARS2, TBX5, TCTN3, DVL2, CUL5, ANXA2, IPO7, CCDC106, PIDD1, MELTF, CREB1, GPER1, UBFD1, KIF15, CDC5L, ESPL1, GDI2,
E2F1, S100A13, IFI16, SREBF2, FOXE1, APOBEC1, CRTAM, DHX8, KIF22, CENPN, MACROH2A2, TMEM267, UTP3, SLC39A9, AHCTF1, GLP2R, RNF141, QPCTL, CHMP5, COX8A, ITGB5, C1QB, COG4, KRT37, ACAT2,
GPR153, RPS6KB1, CUZD1, PARPBP, MOXD1, CYP3A4, SENP5, CHRNA6, CLOCK, MTNR1B, SLC13A4, LRP10, SLC4A8, ALDH1A1, SCUBE3, DR1, MVK, CLEC1A, CFAP70, GLMN, KLRK1, KLHL7, MCOLN1, CUL2, COG2,
MKRN2, ANXA7, H2AP, TPGS2, DNAJC9, COX11, GTF2A1, CEMIP, WAS, MTERF1, TIMP4, PLEKHH3, MGAT4C, NDRG4, VOPP1, SLC25A14, PREB, EXOC5, TIMM10B, MBD2, ROM1, UBE2A, IPO9, PIGK, CDC42EP4,
MTMR2, FRS2, TMEM50A, KRT75, PSME3, CDK13, VPS54, NEK2, SNRPD3, ASF1B, HMGB1, PEX3, NCAPD2, CDC27, PIMREG, AHR, DLK1, CCDC170, BICD2, CDC45, CCT5, RFC2, OGG1, AVL9, CENPA,
TM9SF3, NRF1, PHF2, GTF2H5, CDS1, DSCC1, SEC31B, ACSL4, MAP2K4, PPARG, MGST2, MRC2, REEP5, RAD21, ORC4, NKX6-1, ADNP2, PIK3C2B, NQO1, OR10C1, APPBP2, ASTN1, DNM2, GSTM2, GMEB1,
CARHSP1, TOP3A, NEIL3, STAM, METTL18, DAZAP2, RNF146, DSG2, PDE4D, PLEKHA8P1, PARD3, MINAR1, RCE1, FANCG, CLDN1, DLEU2, GOLGA2P5, ADAM10, RDH8, TTTY15, KPTN, DUT, PRKCA, UBASH3A, FRMPD1,
DYNC1LI1, USO1, S100A6, EXOG, GIPC1, CALCB, DUSP12, SDF4, WAC, STYXL1, AEBP1, CRIPT, COX10, FAM168A, BCOR, BLTP3B, SCNN1G, LOC100129648, FOXN3-AS2, DSTYK, POLR3F, CCNB1, KYAT3, CCND3, RALGDS,
HEATR3, VAMP4, TIMELESS, DENND3, BCAP29, MBTPS2, USP24, ELOVL1, FAM149B1, SIRT3, TPI1, PLEKHA4, MTUS1, KIT, PPIA, COASY, CLSTN1, MOB1A, CRISPLD2, TUBA1A, POLR2K, TMEM106C, ZNF226, PPP5C, CMPK1,
GSTM1, UTP18, FOLR2, ATP2A1, ARL8B, GLE1, MINDY1, SLC35B1, CYREN, STUB1, SNX6, SSX7, PAK4, EMC9, CEPT1, SV2A, PPP1R12A, ASPM, METTL16, HERC3, LGALS14, PWP1, CTDSPL, ACRV1, MAPK1IP1L
